Gene list: HSD11B1
Species: Homo sapiens
Database: Harmonizome dataset LINCS L1000 CMAP CRISPR Knockout Consensus Signatures
Description: hydroxysteroid (11-beta) dehydrogenase 1. The protein encoded by this gene is a microsomal enzyme that catalyzes the conversion of the stress hormone cortisol to the inactive metabolite cortisone. In addition, the encoded protein can catalyze the reverse reaction, the conversion of cortisone to cortisol. Too much cortisol can lead to central obesity, and a particular variation in this gene has been associated with obesity and insulin resistance in children. Mutations in this gene and H6PD (hexose-6-phosphate dehydrogenase (glucose 1-dehydrogenase)) are the cause of cortisone reductase deficiency. Alternate splicing results in multiple transcript variants encoding the same protein.[provided by RefSeq, May 2011] (NCBI Entrez Gene Database, 3290)
Link: https://ncbi.nlm.nih.gov/gene/3290
Set type: gene perturbation
Association: gene-gene associations by differential expression of gene A following perturbation of gene B
Measurement: gene expression by L1000 assay

Increased expression (249):
DKK1 CSRP2 CXCL8 IFI27 HSPA1A HSPB1 LCN2 HSPA2 S100A9 RRAGD STC2 CA12 XIC GPRC5A KRT14 AOC1 TSPAN3 DAXX SCGB2A1 KRT23 TNNT1 ANXA1 CRYAB MVP STAT3
CLIC5 EFHD1 PITX3 BMP4 CRABP2 CCN2 TRIM29 TPBG AREG DEFB1 KLK10 MDK CXCL1 RTN2 BAMBI IFITM2 MNAT1 ATF3 IFIT3 PCOLCE CYP1B1 S100A7 C14orf132 CRELD2 IFITM1
HSPH1 MYOF ATP6V1H QPRT NT5E CALB1 FXR1 DDAH2 TPPP3 MMP19 MAP1A PDE4DIP EFEMP1 GABRP DPEP1 ASS1 CYP4B1 IGF2BP2 TRIP6 S100A10 AK1 DOK5 POSTN GPR137B TCTA
MME SERPINB2 ANXA2P2 CAST SPATS2L HTRA1 PFKFB3 PELI1 OSR2 RCAN1 SLC39A4 ARID5B CLTB CD248 SPRR3 IFIT1 KLF5 ADM GAS6 MAFF ABCG2 FGF9 H1-2 THBS1 EMX2
CTSD FAR2 TUBB2A EIF6 BBOX1 NUDT9 GADD45A GAB2 ANPEP HSPD1 CHD7 LCP1 SERPINB1 SOX9 H2AC6 GRAMD2B CFDP1 SERPINH1 CEACAM1 PLIN3 KLHL24 TPM2 HSD11B2 PRRX2 TAC1
ZNF423 AUTS2 SLC16A5 CXCL2 BCL3 ZNF395 EFNB2 RGCC PRRG1 TCL1A CCND1 MAP1LC3B MX1 DNAJC2 IER5 SPRY2 FGF1 FMO2 LRRC17 GARS1 SASH1 IGF1R F2RL1 DNAAF1 TM4SF1
CLNS1A ASPA SP100 ELF3 LRRN3 GRB7 TP53BP2 BIN1 GUCA2A FOXC1 AKR1B1 PCOLCE2 EPS8L1 DIPK1A CNOT4 TP53I3 DDX11 CNTN1 ADAM10 MAB21L2 CDH17 SGCE ARMCX2 MID1 FABP5
CAPN3 PCDH9 SLC7A11 FAM107A SOD1 SNAPC1 TFG EIF2S3 SERPINB8 RCAN3 IMPDH2 LGALS4 H2BC5 PABPC4 MUC2 UPP1 MGLL ECM1 COL3A1 CHST15 UGCG CUTA PFN2 EBNA1BP2 IGFBP6
MUC16 DSP ACLY IK BAG3 NEU1 CLEC3B FZD2 PCK1 SELENBP1 RABAC1 CIAO2B KCNJ2 TUBB3 WIPI1 LGALS3 HILPDA PIM1 BTG1 XBP1 MAP2K6 RABGAP1 ASAP2 AKAP9 TMEM47
CTSG CFAP20 CARMIL1 ATP1B3 ALDH3B1 MYB TBX2 PPP1R15A ADAMTS2 CFAP298 PAMR1 OPTN OXA1L ISG15 DST PEG10 CCT8 HMOX1 MPDZ ZIC1 SIX3 ZNF706 STUM NES

Decreased expression (248):
DNAJA3, HOPX, COPS7A, CXCL9, RPS4Y1, DHRS2, LYZ, SCG5, BCHE, NMU, APLP2, CPE, SH3BGRL, MMP7, GZMK, IGFBP5, ANXA10, DPYSL3, FGL2, RAD23B, ID1, PCP4, ALB, HHEX, IL13RA2,
TPSAB1, HS2ST1, ADO, KCNK3, PAN2, SORD, KYNU, TXNIP, FCER1A, GNAO1, JCHAIN, CCR2, CD40, PCSK1, KRT7, APOA1, REEP1, HLA-DPA1, CST3, GINS1, CCL19, CXCL11, PRKACB, IL10RA, MYBL1,
CXCL10, CSGALNACT1, RNF128, DLK1, ARID4A, HBB, MS4A6A, CD1E, TMEM165, ALDH2, KDM5D, NPTX2, CNPY3, SPTSSA, SNX10, RXRA, LMO3, DEGS1, TMX1, TMEM45A, GZMA, EPAS1, COL4A6, G3BP2, LDOC1,
NRGN, CTSE, CDC7, RFC5, P4HB, SRPRA, MOCOS, CUX2, AHSG, EIF5A, PLA2G2A, DCLK1, MT1M, SRP9, HELLS, GANAB, EFHD2, MARCHF1, APOC1, COL4A5, FBXO11, SFTPA2, CLEC2B, C1R, C7,
GPR18, LGALS13, TGFBI, CCL5, APMAP, CSRP3, CLEC7A, CROCCP2, CPVL, HAMP, ACAD8, PHB2, SOCS1, ORC1, ITPR1, LST1, APOA2, TXNDC9, PON3, FBXO5, LPAR6, SPARCL1, ARNT2, HLA-DMB, CD46,
BCAP31, AOX1, RNF130, ANGEL2, HSD11B1, PBX1, KLRB1, FANCL, TCEAL2, NPM3, TXLNA, KIF18B, SLCO1B3, CRIP1, CTSH, CCND2, ZNF318, CA2, PHACTR2, IL32, ASGR2, CHKB, SLC38A1, PRDX2, ANOS1,
BEX1, CXCL13, MARCKSL1, CLDN1, MAOA, HSD17B6, NVL, PAFAH1B1, PRUNE2, SV2B, COL9A2, ST18, CADM1, IRF8, FBXO21, SLC39A14, PRKCB, MPHOSPH9, PLAAT1, PGC, NUCKS1, ASGR1, ESYT1, TFF1, FGG,
NKG7, C1RL, CALML5, TFEC, GKN1, NBL1, ELOVL6, MMP13, CEBPA, CHI3L1, HS3ST1, RERE, ADSS2, SERPINF1, IQGAP2, GNG10, FBXO28, A2M, FBXW2, CPS1, FBP1, NUAK1, CASP8, TMEM158, M6PR,
GLS2, HMGCS1, TNFSF13B, UNG, FOXA1, SNAP25, UNC50, PDLIM3, TSPAN13, TMSB15A, SERPINA1, CLGN, MEX3D, GCHFR, BTG2, FOXE1, INPP5A, RAP1GAP2, GNMT, FYB1, IARS2, IL2RB, MBL2, BMI1, CD2,
SDC1, NCAM1, NPTX1, CYP39A1, SERPIND1, RARRES2, IL27RA, RRM2, SFTPB, CTBP1, SUB1, SRD5A1, RCHY1, TGFB1, IPO9, FOXM1, MAGOHB, LGALS2, VAMP1, KCND3, HYOU1, KLK2, TGOLN2
